Tolmetin_Hs 766T
Homo sapiens, Harmonizome dataset Tahoe Therapeutics Tahoe 100M Perturbation Atlas

Tolmetin perturbation in Hs 766T cell line (Tahoe Therapeutics)

Set type: drug perturbation
Association: gene-drug perturbation associations by differential expression of gene following drug perturbation
Measurement: gene expression by RNA-seq

Increased expression (100):
- FLNB (filamin B)
- MEF2A (myocyte enhancer factor 2A)
- NAMPT (nicotinamide phosphoribosyltransferase)
- CLU (clusterin)
- TRIO (trio Rho guanine nucleotide exchange factor)
- MYH9 (myosin heavy chain 9)
- PLEC (plectin)
- PGK1 (phosphoglycerate kinase 1)
- MYOF (myoferlin)
- RICTOR (RPTOR independent companion of MTOR complex 2)
- ITCH (itchy E3 ubiquitin protein ligase)
- ENO1 (enolase 1)
- KRT17 (keratin 17)
- OGA (O-GlcNAcase)
- GPRC5A (G protein-coupled receptor class C group 5 member A)
- ANLN (anillin, actin binding protein)
- CUL4B (cullin 4B)
- EMP1 (epithelial membrane protein 1)
- YWHAZ (tyrosine 3-monooxygenase/tryptophan 5-monooxygenase activation protein zeta)
- GAPDH (glyceraldehyde-3-phosphate dehydrogenase)
- ITGA6 (integrin subunit alpha 6)
- PDK3 (pyruvate dehydrogenase kinase 3)
- HSP90AB1 (heat shock protein 90 alpha family class B member 1)
- KDM3A (lysine demethylase 3A)
- FN1 (fibronectin 1)
- NRG1 (neuregulin 1)
- BCL2L1 (BCL2 like 1)
- ITGA2 (integrin subunit alpha 2)
- KIAA1217 (KIAA1217)
- ARRDC3 (arrestin domain containing 3)
- DHRS3 (dehydrogenase/reductase 3)
- KDM6A (lysine demethylase 6A)
- AHNAK (AHNAK nucleoprotein)
- TMSB4X (thymosin beta 4 X-linked)
- MINDY2 (MINDY lysine 48 deubiquitinase 2)
- ARFGEF2 (ARF guanine nucleotide exchange factor 2)
- GOLGA4 (golgin A4)
- NPEPPS (aminopeptidase puromycin sensitive)
- FHIP1A (FHF complex subunit HOOK interacting protein 1A)
- B4GALT5 (beta-1,4-galactosyltransferase 5)
- MYO10 (myosin X)
- H1-0 (H1.0 linker histone)
- POLR2A (RNA polymerase II subunit A)
- UBE2V1 (ubiquitin conjugating enzyme E2 V1)
- RBPJ (recombination signal binding protein for immunoglobulin kappa J region)
- CAMK2D (calcium/calmodulin dependent protein kinase II delta)
- KRT6A (keratin 6A)
- ZNF292 (zinc finger protein 292)
- PLAT (plasminogen activator, tissue type)
- HSPA5 (heat shock protein family A (Hsp70) member 5)
- SLC6A6 (solute carrier family 6 member 6)
- MARCHF6 (membrane associated ring-CH-type finger 6)
- TOP2A (DNA topoisomerase II alpha)
- FOXP1 (forkhead box P1)
- BHLHE40 (basic helix-loop-helix family member e40)
- EHF (ETS homologous factor)
- MSN (moesin)
- PJA2 (praja ring finger ubiquitin ligase 2)
- NR3C1 (nuclear receptor subfamily 3 group C member 1)
- ITGB1 (integrin subunit beta 1)
- HSPD1 (heat shock protein family D (Hsp60) member 1)
- HSD17B2 (hydroxysteroid 17-beta dehydrogenase 2)
- ESYT2 (extended synaptotagmin 2)
- TNFRSF10D (TNF receptor superfamily member 10d)
- NCOA3 (nuclear receptor coactivator 3)
- CTNND1 (catenin delta 1)
- LGR4 (leucine rich repeat containing G protein-coupled receptor 4)
- NEK7 (NIMA related kinase 7)
- EZR (ezrin)
- RAD23B (RAD23 nucleotide excision repair protein B)
- KDM7A (lysine demethylase 7A)
- RNF145 (ring finger protein 145)
- ARL6IP1 (ARL6 interacting reticulophagy regulator 1)
- DLG1 (discs large MAGUK scaffold protein 1)
- ANKRD33B (ankyrin repeat domain 33B)
- LMNA (lamin A/C)
- RPL3 (ribosomal protein L3)
- HERC3 (HECT and RLD domain containing E3 ubiquitin protein ligase 3)
- KMT2C (lysine methyltransferase 2C)
- TPM3 (tropomyosin 3)
- KRT14 (keratin 14)
- AFAP1 (actin filament associated protein 1)
- ADAM10 (ADAM metallopeptidase domain 10)
- CALR (calreticulin)
- KMT2E (lysine methyltransferase 2E (inactive))
- NUP58 (nucleoporin 58)
- KLF7 (KLF transcription factor 7)
- LNPEP (leucyl and cystinyl aminopeptidase)
- EFHD2 (EF-hand domain family member D2)
- CKAP5 (cytoskeleton associated protein 5)
- LOXL2 (lysyl oxidase like 2)
- TM9SF2 (transmembrane 9 superfamily member 2)
- PHF21A (PHD finger protein 21A)
- SERINC3 (serine incorporator 3)
- GATA6 (GATA binding protein 6)
- SULF1 (sulfatase 1)
- TNIP1 (TNFAIP3 interacting protein 1)
- SKIC3 (SKI3 subunit of superkiller complex)
- APP (amyloid beta precursor protein)
- ALDH3A1 (aldehyde dehydrogenase 3 family member A1)

Decreased expression (100):
- TIMP3 (TIMP metallopeptidase inhibitor 3)
- CD55 (CD55 molecule (Cromer blood group))
- HERC4 (HECT and RLD domain containing E3 ubiquitin protein ligase 4)
- PDLIM5 (PDZ and LIM domain 5)
- INTS6 (integrator complex subunit 6)
- PDE4D (phosphodiesterase 4D)
- IL1RAPL1 (interleukin 1 receptor accessory protein like 1)
- MTSS1 (MTSS I-BAR domain containing 1)
- KCNMA1 (potassium calcium-activated channel subfamily M alpha 1)
- LMO7 (LIM domain 7)
- PALM2AKAP2 (PALM2 and AKAP2 fusion)
- SLC35F3 (solute carrier family 35 member F3)
- DPYD (dihydropyrimidine dehydrogenase)
- HMGA2 (high mobility group AT-hook 2)
- ALCAM (activated leukocyte cell adhesion molecule)
- ANO1 (anoctamin 1)
- BCAR3 (BCAR3 adaptor protein, NSP family member)
- ZSWIM6 (zinc finger SWIM-type containing 6)
- RASAL2 (RAS protein activator like 2)
- SULF2 (sulfatase 2)
- LAMA5 (laminin subunit alpha 5)
- PLS3 (plastin 3)
- EXT1 (exostosin glycosyltransferase 1)
- EFNA5 (ephrin A5)
- RIGI (RNA sensor RIG-I)
- RCOR1 (REST corepressor 1)
- PSD3 (pleckstrin and Sec7 domain containing 3)
- THSD4 (thrombospondin type 1 domain containing 4)
- LAMC2 (laminin subunit gamma 2)
- HIVEP3 (HIVEP zinc finger 3)
- DDX60L (DExD/H-box 60 like)
- GBE1 (1,4-alpha-glucan branching enzyme 1)
- HSPG2 (heparan sulfate proteoglycan 2)
- PALLD (palladin, cytoskeletal associated protein)
- ADAMTS6 (ADAM metallopeptidase with thrombospondin type 1 motif 6)
- HDAC9 (histone deacetylase 9)
- GNB1 (G protein subunit beta 1)
- DGKH (diacylglycerol kinase eta)
- RALY (RALY heterogeneous nuclear ribonucleoprotein)
- RNF217 (ring finger protein 217)
- SETX (senataxin)
- ST3GAL6 (ST3 beta-galactoside alpha-2,3-sialyltransferase 6)
- EGFR (epidermal growth factor receptor)
- RAI14 (retinoic acid induced 14)
- CDK6 (cyclin dependent kinase 6)
- TNS3 (tensin 3)
- SLCO1B3-SLCO1B7 (SLCO1B3-SLCO1B7 readthrough)
- OGDH (oxoglutarate dehydrogenase)
- IFI44L (interferon induced protein 44 like)
- HLA-B (major histocompatibility complex, class I, B)
- N4BP2L2 (NEDD4 binding protein 2 like 2)
- SOX5 (SRY-box transcription factor 5)
- RABGEF1 (RAB guanine nucleotide exchange factor 1)
- PRSS23 (serine protease 23)
- BRIP1 (BRCA1 interacting DNA helicase 1)
- CNTNAP3 (contactin associated protein family member 3)
- CSMD2 (CUB and Sushi multiple domains 2)
- MBOAT2 (membrane bound glycerophospholipid O-acyltransferase 2)
- ZC3HAV1 (zinc finger CCCH-type containing, antiviral 1)
- CUX1 (cut like homeobox 1)
- EXOC4 (exocyst complex component 4)
- ABI3BP (ABI family member 3 binding protein)
- INPP4B (inositol polyphosphate-4-phosphatase type II B)
- RABGAP1L (RAB GTPase activating protein 1 like)
- PODXL (podocalyxin like)
- MECOM (MDS1 and EVI1 complex locus)
- KLF12 (KLF transcription factor 12)
- MEGF6 (multiple EGF like domains 6)
- NSMCE2 (NSE2 SUMO ligase component of SMC5/6 complex)
- SEMA5A (semaphorin 5A)
- EIF4G3 (eukaryotic translation initiation factor 4 gamma 3)
- EGR1 (early growth response 1)
- RAD51B (RAD51 paralog B)
- GRB10 (growth factor receptor bound protein 10)
- IMMP2L (inner mitochondrial membrane peptidase subunit 2)
- CTBP2 (C-terminal binding protein 2)
- LUZP1 (leucine zipper protein 1)
- HIVEP2 (HIVEP zinc finger 2)
- HSP90AA1 (heat shock protein 90 alpha family class A member 1)
- FRMD6 (FERM domain containing 6)
- SYN3 (synapsin III)
- NCKAP5 (NCK associated protein 5)
- DDAH1 (dimethylarginine dimethylaminohydrolase 1)
- ZC3H12C (zinc finger CCCH-type containing 12C)
- HM13 (histocompatibility minor 13)
- UTRN (utrophin)
- DHFR (dihydrofolate reductase)
- ABCA13 (ATP binding cassette subfamily A member 13)
- DENND1A (DENN domain containing 1A)
- NPAS2 (neuronal PAS domain protein 2)
- RHOJ (ras homolog family member J)
- RPS8 (ribosomal protein S8)
- CORO2A (coronin 2A)
- IQCJ-SCHIP1 (IQCJ-SCHIP1 readthrough)
- ABL2 (ABL proto-oncogene 2, non-receptor tyrosine kinase)
- HMGA1 (high mobility group AT-hook 1)
- SIK3 (SIK family kinase 3)
- MICAL2 (microtubule associated monooxygenase, calponin and LIM domain containing 2)
- LRP1B (LDL receptor related protein 1B)
- LRRFIP1 (LRR binding FLII interacting protein 1)
